Experiment: linc1245 experiment 43
Species: Mus musculus
Database: LncRNA2Target, expression changes after lncRNA knockdown or overexpression

Genes that go up (1):
Lgi1
